Organism: Homo sapiens
Source: Harmonizome dataset CMAP Signatures of Differentially Expressed Genes for Small Molecules
Set type: small molecule perturbation
Association: gene-small molecule associations by differential expression of gene following small molecule perturbation
Measurement: gene expression by microarray

Increased expression (100):
- ABHD6 (abhydrolase domain containing 6, acylglycerol lipase)
- ACAN (aggrecan)
- ADISSP (adipose secreted signaling protein)
- ALDH3B2 (aldehyde dehydrogenase 3 family member B2)
- AP4E1 (adaptor related protein complex 4 subunit epsilon 1)
- APPBP2 (amyloid beta precursor protein binding protein 2)
- ARAP1 (ArfGAP with RhoGAP domain, ankyrin repeat and PH domain 1)
- AREG (amphiregulin)
- ASTN1 (astrotactin 1)
- ATF3 (activating transcription factor 3)
- BAAT (bile acid-CoA:amino acid N-acyltransferase)
- BCL6 (BCL6 transcription repressor)
- BIRC3 (baculoviral IAP repeat containing 3)
- BMP7 (bone morphogenetic protein 7)
- CACNB1 (calcium voltage-gated channel auxiliary subunit beta 1)
- CAMP (cathelicidin antimicrobial peptide)
- CCDC198 (coiled-coil domain containing 198)
- CCL13 (C-C motif chemokine ligand 13)
- CD200 (CD200 molecule)
- CD226 (CD226 molecule)
- CDH11 (cadherin 11)
- CLCA1 (chloride channel accessory 1)
- CLDN18 (claudin 18)
- COL3A1 (collagen type III alpha 1 chain)
- CPB2 (carboxypeptidase B2)
- CST6 (cystatin E/M)
- CUL7 (cullin 7)
- CXCL8 (C-X-C motif chemokine ligand 8)
- DLX2 (distal-less homeobox 2)
- EDDM3B (epididymal protein 3B)
- EGLN3 (egl-9 family hypoxia inducible factor 3)
- ENPP1 (ectonucleotide pyrophosphatase/phosphodiesterase 1)
- FBXW10B (F-box and WD repeat domain containing 10B)
- FCAR (Fc alpha receptor)
- FGFR3 (fibroblast growth factor receptor 3)
- GABARAPL1 (GABA type A receptor associated protein like 1)
- GJA9 (gap junction protein alpha 9)
- GPM6B (glycoprotein M6B)
- GTPBP1 (GTP binding protein 1)
- HCAR3 (hydroxycarboxylic acid receptor 3)
- HCRTR2 (hypocretin receptor 2)
- HES1 (hes family bHLH transcription factor 1)
- HTR1B (5-hydroxytryptamine receptor 1B)
- HYAL1 (hyaluronidase 1)
- IGFBP3 (insulin like growth factor binding protein 3)
- IL24 (interleukin 24)
- INSL4 (insulin like 4)
- KCNA5 (potassium voltage-gated channel subfamily A member 5)
- KCNJ15 (potassium inwardly rectifying channel subfamily J member 15)
- KLK7 (kallikrein related peptidase 7)
- LAMP1 (lysosome associated membrane protein 1)
- LILRP2 (leukocyte immunoglobulin-like receptor pseudogene 2)
- MAGEC3 (MAGE family member C3)
- MTHFR (methylenetetrahydrofolate reductase)
- MVD (mevalonate diphosphate decarboxylase)
- MYRF (myelin regulatory factor)
- NEBL (nebulette)
- NLRP1 (NLR family pyrin domain containing 1)
- NTN3 (netrin 3)
- PCYT1B (phosphate cytidylyltransferase 1B, choline)
- PHF7 (PHD finger protein 7)
- PHLDA1 (pleckstrin homology like domain family A member 1)
- PKIG (cAMP-dependent protein kinase inhibitor gamma)
- PLA2G2A (phospholipase A2 group IIA)
- PLAC1 (placenta associated 1)
- PLSCR3 (phospholipid scramblase 3)
- PMEPA1 (prostate transmembrane protein, androgen induced 1)
- PPP1R3A (protein phosphatase 1 regulatory subunit 3A)
- PTGER4 (prostaglandin E receptor 4)
- RBFOX1 (RNA binding fox-1 homolog 1)
- RGS11 (regulator of G protein signaling 11)
- RIPPLY3 (ripply transcriptional repressor 3)
- RTEL1 (regulator of telomere elongation helicase 1)
- RUNDC3B (RUN domain containing 3B)
- SAMD4A (sterile alpha motif domain containing 4A)
- SCIN (scinderin)
- SEMA4G (semaphorin 4G)
- SEMA6B (semaphorin 6B)
- SFTPA2 (surfactant protein A2)
- SIGLEC1 (sialic acid binding Ig like lectin 1)
- SIGLEC8 (sialic acid binding Ig like lectin 8)
- SLC16A3 (solute carrier family 16 member 3)
- SLC6A6 (solute carrier family 6 member 6)
- SLC9A1 (solute carrier family 9 member A1)
- SOX15 (SRY-box transcription factor 15)
- SPTBN5 (spectrin beta, non-erythrocytic 5)
- SRSF7 (serine and arginine rich splicing factor 7)
- ST7L (suppression of tumorigenicity 7 like)
- SULT1C2 (sulfotransferase family 1C member 2)
- TGFBR2 (transforming growth factor beta receptor 2)
- TNFAIP6 (TNF alpha induced protein 6)
- TNFSF15 (TNF superfamily member 15)
- TNPO2 (transportin 2)
- TP53I11 (tumor protein p53 inducible protein 11)
- UCP3 (uncoupling protein 3)
- UGT2B28 (UDP glucuronosyltransferase family 2 member B28)
- VSNL1 (visinin like 1)
- WSCD1 (WSC domain sialate O sulfotransferase 1)
- ZFHX3 (zinc finger homeobox 3)
- ZNF276 (zinc finger protein 276)

Decreased expression (96):
ACP6, APBB1IP, APOBEC2, ARG1, ARMCX4, ASPM, BTBD8, C11orf21, C8A, C8orf44, CCNB1, CDC20, CDKN3, CEL, CENPE, CENPF, CMKLR2, CSAD, DEPDC1, DFFB, DLGAP5, ENO2, EXO5, FBXL7, GCNT2,
GEMIN8, GPSM2, GRIP2, GTF3C5, H1-5, H2AC13, H3C2, H3C8, H4C3, HMMR, HOXB9, HOXC8, IDI2-AS1, INPP4B, KANSL1L, KHDRBS3, KIAA0753, KIF20A, KIF23, KIFC1, KLHL36, KRT20, KRT31, LHFPL6, LOXL3,
MBTD1, MED15, MRPL44, MXD3, MYBPH, NCS1, NHERF1, NIPAL2, NOL10, OCLN, PCK1, PGPEP1, PLA2G1B, PLCB3, PLK1, PRICKLE3, PSRC1, RAB33A, RAB3D, RAP1GAP2, RASSF1, RPGRIP1L, RPL13P5, RPL23AP53, SLC26A2,
SLC5A2, SLITRK5, SMR3B, SPACA9, SPATA2L, SREK1IP1, STRN, TMA16, TMBIM1, TMEM115, TOP2A, TRAF2, TRAPPC14, TRMT44, TRPV1, TTLL1, UBE2C, UPB1, ZNF225, ZNF428, ZNF768

Gene list: monobenzone-3054
